Gene set: SB 216763
Species: Homo sapiens
Database: Enrichr library Proteomics Drug Atlas 2023
Set type: proteins whose abundance changes after treatment with a compound
Resource: https://www.nature.com/articles/s41587-022-01539-0

Up-regulated or higher (145):
- FBXO46 (F-box protein 46)
- PITX1 (paired like homeodomain 1)
- EIF2B4 (eukaryotic translation initiation factor 2B subunit delta)
- SLC33A1 (solute carrier family 33 member 1)
- SNRNP48 (small nuclear ribonucleoprotein U11/U12 subunit 48)
- GRB10 (growth factor receptor bound protein 10)
- OGG1 (8-oxoguanine DNA glycosylase)
- ZBED5 (zinc finger BED-type containing 5)
- SBSN (suprabasin)
- SLC2A1 (solute carrier family 2 member 1)
- STEAP1 (STEAP family member 1)
- TNNC2 (troponin C2, fast skeletal type)
- ZDHHC8 (zDHHC palmitoyltransferase 8)
- GLS (glutaminase)
- TMEM248 (transmembrane protein 248)
- UAP1L1 (UDP-N-acetylglucosamine pyrophosphorylase 1 like 1)
- PHLDB3 (pleckstrin homology like domain family B member 3)
- MYH7B (myosin heavy chain 7B)
- SIRT7 (sirtuin 7)
- SMPD1 (sphingomyelin phosphodiesterase 1)
- MYH4 (myosin heavy chain 4)
- TBX3 (T-box transcription factor 3)
- GFOD2 (Gfo/Idh/MocA-like oxidoreductase domain containing 2)
- TDRD9 (tudor domain containing 9)
- TMEM200A (transmembrane protein 200A)
- CDK6 (cyclin dependent kinase 6)
- FAM110C (family with sequence similarity 110 member C)
- TNFRSF10A (TNF receptor superfamily member 10a)
- DNAJB9 (DnaJ heat shock protein family (Hsp40) member B9)
- NHSL1 (NHS like 1)
- AJUBA (ajuba LIM protein)
- NAGPA (N-acetylglucosamine-1-phosphodiester alpha-N-acetylglucosaminidase)
- ARL4A (ARF like GTPase 4A)
- VSNL1 (visinin like 1)
- SEMA3C (semaphorin 3C)
- TMEM192 (transmembrane protein 192)
- CCDC82 (coiled-coil domain containing 82)
- PSAT1 (phosphoserine aminotransferase 1)
- SOX4 (SRY-box transcription factor 4)
- FOXC1 (forkhead box C1)
- SLC39A14 (solute carrier family 39 member 14)
- SYTL2 (synaptotagmin like 2)
- RUNX1 (RUNX family transcription factor 1)
- VWA1 (von Willebrand factor A domain containing 1)
- JAG1 (jagged canonical Notch ligand 1)
- SEC24D (SEC24 homolog D, COPII component)
- ZNF827 (zinc finger protein 827)
- NR2F2 (nuclear receptor subfamily 2 group F member 2)
- MCM9 (minichromosome maintenance 9 homologous recombination repair factor)
- RCAN1 (regulator of calcineurin 1)
- CLK1 (CDC like kinase 1)
- ZNF124 (zinc finger protein 124)
- KLHL20 (kelch like family member 20)
- SLC5A6 (solute carrier family 5 member 6)
- B3GNT2 (UDP-GlcNAc:betaGal beta-1,3-N-acetylglucosaminyltransferase 2)
- STEAP2 (STEAP2 metalloreductase)
- SLC1A3 (solute carrier family 1 member 3)
- ZNF451 (zinc finger protein 451)
- TUBE1 (tubulin epsilon 1)
- NEU1 (neuraminidase 1)
- ARID5B (AT-rich interaction domain 5B)
- DFFB (DNA fragmentation factor subunit beta)
- NR2F1 (nuclear receptor subfamily 2 group F member 1)
- GLCE (glucuronic acid epimerase)
- PPFIA3 (PPFI scaffold protein A3)
- MYO10 (myosin X)
- TIFA (TRAF interacting protein with forkhead associated domain)
- FEM1C (fem-1 homolog C)
- ARHGAP22 (Rho GTPase activating protein 22)
- PITPNM1 (phosphatidylinositol transfer protein membrane associated 1)
- CLK3 (CDC like kinase 3)
- CXADR (CXADR cell adhesion molecule)
- VDR (vitamin D receptor)
- SH3BP4 (SH3 domain binding protein 4)
- TRAF4 (TNF receptor associated factor 4)
- CTNNB1 (catenin beta 1)
- PLXNB1 (plexin B1)
- KLHDC10 (kelch domain containing 10)
- ADAM19 (ADAM metallopeptidase domain 19)
- SEL1L3 (SEL1L family member 3)
- BDNF (brain derived neurotrophic factor)
- SH3RF2 (SH3 domain containing ring finger 2)
- JMJD6 (jumonji domain containing 6, arginine demethylase and lysine hydroxylase)
- ICAM5 (intercellular adhesion molecule 5)
- MAST3 (microtubule associated serine/threonine kinase 3)
- LARGE2 (LARGE xylosyl- and glucuronyltransferase 2)
- BMP4 (bone morphogenetic protein 4)
- ITPKB (inositol-trisphosphate 3-kinase B)
- CTSC (cathepsin C)
- LAMTOR2 (late endosomal/lysosomal adaptor, MAPK and MTOR activator 2)
- SPRY4 (sprouty RTK signaling antagonist 4)
- BCL2L12 (BCL2 like 12)
- ZNF180 (zinc finger protein 180)
- TFAP2A (transcription factor AP-2 alpha)
- TGFB1 (transforming growth factor beta 1)
- TBC1D25 (TBC1 domain family member 25)
- AREG (amphiregulin)
- ITPKA (inositol-trisphosphate 3-kinase A)
- GPATCH11 (G-patch domain containing 11)
- MPHOSPH9 (M-phase phosphoprotein 9)
- CREG1 (cellular repressor of E1A stimulated genes 1)
- RBP1 (retinol binding protein 1)
- CBR1 (carbonyl reductase 1)
- SLC1A5 (solute carrier family 1 member 5)
- AXIN2 (axin 2)
- SEZ6L2 (seizure related 6 homolog like 2)
- MYH2 (myosin heavy chain 2)
- JAG2 (jagged canonical Notch ligand 2)
- MYPOP (Myb related transcription factor, partner of profilin)
- ZNF724 (zinc finger protein 724)
- CELSR3 (cadherin EGF LAG seven-pass G-type receptor 3)
- MAST2 (microtubule associated serine/threonine kinase 2)
- DDX10 (DEAD-box helicase 10)
- ERVMER34-1 (endogenous retrovirus group MER34 member 1, envelope)
- MYH6 (myosin heavy chain 6)
- RAB36 (RAB36, member RAS oncogene family)
- ZNF503 (zinc finger protein 503)
- TDG (thymine DNA glycosylase)
- ITPRIP (inositol 1,4,5-trisphosphate receptor interacting protein)
- TTC17 (tetratricopeptide repeat domain 17)
- ZNF286A (zinc finger protein 286A)
- ZNF385A (zinc finger protein 385A)
- CHPF2 (chondroitin polymerizing factor 2)
- SCARA3 (scavenger receptor class A member 3)
- CLK4 (CDC like kinase 4)
- PDE7A (phosphodiesterase 7A)
- CHRNA5 (cholinergic receptor nicotinic alpha 5 subunit)
- PPP1R2B (PPP1R2 family member B)
- PRNP (prion protein (Kanno blood group))
- NAV3 (neuron navigator 3)
- MTSS2 (MTSS I-BAR domain containing 2)
- PLEKHJ1 (pleckstrin homology domain containing J1)
- SPNS1 (SPNS lysolipid transporter 1, lysophospholipid)
- PRELID3B (PRELI domain containing 3B)
- TMED3 (transmembrane p24 trafficking protein 3)
- RUNX2 (RUNX family transcription factor 2)
- ACSL4 (acyl-CoA synthetase long chain family member 4)
- MSX1 (msh homeobox 1)
- DDIT4 (DNA damage inducible transcript 4)
- MAP3K1 (mitogen-activated protein kinase kinase kinase 1)
- GALNT18 (polypeptide N-acetylgalactosaminyltransferase 18)
- TSPAN5 (tetraspanin 5)
- BHLHA15 (basic helix-loop-helix family member a15)
- RMDN3 (regulator of microtubule dynamics 3)
- HPCAL4 (hippocalcin like 4)

Down-regulated or lower (148):
- POP5 (POP5 ribonuclease P/MRP subunit)
- LTBP3 (latent transforming growth factor beta binding protein 3)
- PBXIP1 (PBX homeobox interacting protein 1)
- WBP2 (WW domain binding protein 2)
- SVBP (small vasohibin binding protein)
- CYP24A1 (cytochrome P450 family 24 subfamily A member 1)
- CRIP2 (cysteine rich protein 2)
- SLC16A6 (solute carrier family 16 member 6)
- SUN2 (Sad1 and UNC84 domain containing 2)
- NDEL1 (nudE neurodevelopment protein 1 like 1)
- ANKRD2 (ankyrin repeat domain 2)
- NDE1 (nudE neurodevelopment protein 1)
- SLC49A4 (solute carrier family 49 member 4)
- WDR45 (WD repeat domain 45)
- YIPF4 (Yip1 domain family member 4)
- BSDC1 (BSD domain containing 1)
- APOBEC3B (apolipoprotein B mRNA editing enzyme catalytic subunit 3B)
- ITGB4 (integrin subunit beta 4)
- VSIR (V-set immunoregulatory receptor)
- MT1E (metallothionein 1E)
- IGFBP6 (insulin like growth factor binding protein 6)
- DHRS3 (dehydrogenase/reductase 3)
- ATG13 (autophagy related 13)
- ACSM3 (acyl-CoA synthetase medium chain family member 3)
- GRB7 (growth factor receptor bound protein 7)
- TJP3 (tight junction protein 3)
- SEC14L1 (SEC14 like lipid binding 1)
- SMAD3 (SMAD family member 3)
- ZC3H6 (zinc finger CCCH-type containing 6)
- ATP9B (ATPase phospholipid transporting 9B)
- SCD (stearoyl-CoA desaturase)
- CASTOR2 (cytosolic arginine sensor for mTORC1 subunit 2)
- PAIP2 (poly(A) binding protein interacting protein 2)
- ADD3 (adducin 3)
- SLC39A4 (solute carrier family 39 member 4)
- ERRFI1 (ERBB receptor feedback inhibitor 1)
- DTX3L (deltex E3 ubiquitin ligase 3L)
- CCDC9B (coiled-coil domain containing 9B)
- MAGI1 (membrane associated guanylate kinase, WW and PDZ domain containing 1)
- KLHDC2 (kelch domain containing 2)
- OPTN (optineurin)
- ZNF608 (zinc finger protein 608)
- GPRC5A (G protein-coupled receptor class C group 5 member A)
- PDGFC (platelet derived growth factor C)
- FGFBP1 (fibroblast growth factor binding protein 1)
- BCAS3 (BCAS3 microtubule associated cell migration factor)
- RBL2 (RB transcriptional corepressor like 2)
- ERCC6 (ERCC excision repair 6, chromatin remodeling factor)
- RNF181 (ring finger protein 181)
- SLC38A2 (solute carrier family 38 member 2)
- OAF (out at first homolog)
- CYTH3 (cytohesin 3)
- WDTC1 (WD and tetratricopeptide repeats 1)
- NARF (nuclear prelamin A recognition factor)
- PARP9 (poly(ADP-ribose) polymerase family member 9)
- ELF3 (E74 like ETS transcription factor 3)
- NR1D1 (nuclear receptor subfamily 1 group D member 1)
- GJB3 (gap junction protein beta 3)
- DLG5 (discs large MAGUK scaffold protein 5)
- SAMD9 (sterile alpha motif domain containing 9)
- SPTB (spectrin beta, erythrocytic)
- ELFN2 (extracellular leucine rich repeat and fibronectin type III domain containing 2)
- TCF7L2 (transcription factor 7 like 2)
- ELFN1 (extracellular leucine rich repeat and fibronectin type III domain containing 1)
- TNFRSF6B (TNF receptor superfamily member 6b)
- WNT16 (Wnt family member 16)
- DIP2B (DIP2 acetate--CoA ligase B (putative))
- RTN2 (reticulon 2)
- TDRKH (tudor and KH domain containing)
- FAM117B (family with sequence similarity 117 member B)
- CAV1 (caveolin 1)
- SLC67A1 (solute carrier family 67 member 1)
- MB21D2 (Mab-21 domain containing 2)
- CDC25C (cell division cycle 25C)
- AHNAK2 (AHNAK nucleoprotein 2)
- PRKCH (protein kinase C eta)
- NOS1AP (nitric oxide synthase 1 adaptor protein)
- APOL2 (apolipoprotein L2)
- CDKN1C (cyclin dependent kinase inhibitor 1C)
- SYDE1 (synapse defective Rho GTPase activating protein 1)
- TEP1 (telomerase associated protein 1)
- PCDH1 (protocadherin 1)
- TMEM59 (transmembrane protein 59)
- PPL (periplakin)
- HMGCS1 (3-hydroxy-3-methylglutaryl-CoA synthase 1)
- CALCOCO1 (calcium binding and coiled-coil domain 1)
- IRF2 (interferon regulatory factor 2)
- TAF10 (TATA-box binding protein associated factor 10)
- SERPINE1 (serpin family E member 1)
- TACSTD2 (tumor associated calcium signal transducer 2)
- TIMP2 (TIMP metallopeptidase inhibitor 2)
- FAM171A1 (family with sequence similarity 171 member A1)
- MYO1E (myosin IE)
- KLHL5 (kelch like family member 5)
- PDCD4 (programmed cell death 4)
- PCMTD2 (protein-L-isoaspartate (D-aspartate) O-methyltransferase domain containing 2)
- CPA4 (carboxypeptidase A4)
- RB1CC1 (RB1 inducible coiled-coil 1)
- LRP10 (LDL receptor related protein 10)
- CCNDBP1 (cyclin D1 binding protein 1)
- CCDC28A (coiled-coil domain containing 28A)
- AXL (AXL receptor tyrosine kinase)
- NOTCH3 (notch receptor 3)
- YPEL5 (yippee like 5)
- MAFF (MAF bZIP transcription factor F)
- NFATC2 (nuclear factor of activated T cells 2)
- ZNF185 (zinc finger protein 185 with LIM domain)
- RALGPS2 (Ral GEF with PH domain and SH3 binding motif 2)
- PRSS8 (serine protease 8)
- ZNF740 (zinc finger protein 740)
- FDFT1 (farnesyl-diphosphate farnesyltransferase 1)
- IFT70B (intraflagellar transport 70B)
- ABLIM2 (actin binding LIM protein family member 2)
- CCDC186 (coiled-coil domain containing 186)
- RTN4R (reticulon 4 receptor)
- UBXN6 (UBX domain protein 6)
- ALPK1 (alpha kinase 1)
- WIPI2 (WD repeat domain, phosphoinositide interacting 2)
- CRIPT (CXXC repeat containing interactor of PDZ3 domain)
- TMCO4 (transmembrane and coiled-coil domains 4)
- MT2A (metallothionein 2A)
- AHNAK (AHNAK nucleoprotein)
- FADS1 (fatty acid desaturase 1)
- S100A5 (S100 calcium binding protein A5)
- RNF5 (ring finger protein 5)
- ALDH3B1 (aldehyde dehydrogenase 3 family member B1)
- ADD1 (adducin 1)
- TRIM38 (tripartite motif containing 38)
- NUDT7 (nudix hydrolase 7)
- TOM1L2 (target of myb1 like 2 membrane trafficking protein)
- PHLPP1 (PH domain and leucine rich repeat protein phosphatase 1)
- SIX5 (SIX homeobox 5)
- TMEM62 (transmembrane protein 62)
- APBB1 (amyloid beta precursor protein binding family B member 1)
- LIPT2 (lipoyl(octanoyl) transferase 2)
- EVPL (envoplakin)
- TMEM87B (transmembrane protein 87B)
- CLDN3 (claudin 3)
- PHF1 (PHD finger protein 1)
- ANGPTL4 (angiopoietin like 4)
- SARDH (sarcosine dehydrogenase)
- ZBTB4 (zinc finger and BTB domain containing 4)
- COQ8A (coenzyme Q8A)
- AKAP12 (A-kinase anchoring protein 12)
- EHD2 (EH domain containing 2)
- ATXN3 (ataxin 3)
- PNPLA8 (patatin like domain 8, phospholipase A2)
- HECA (HECA ribonucleoprotein granule regulator)
